# BRD-K54092557

Organism: Homo sapiens
Source: Harmonizome dataset LINCS L1000 CMAP Chemical Perturbation Consensus Signatures
Set type: small molecule perturbation
Association: gene-small molecule associations by differential expression of gene following small molecule perturbation
Measurement: gene expression by L1000 assay

Increased expression (34):
PLCB3, NKX2-1, BCL2A1, PSMD9, MCOLN1, PHB1, SLC35B1, PLS1, ZNF556, HSD17B10, FRAS1, SLC15A2, BCL6, POU5F1P3, ALPL, SP4, MSTN, CMAHP, TNNT2, AHCYL2, CCDC170, SCN1A, SNHG3, EML2, SFTPB,
BRINP2, FGFR2, LPCAT1, NDNF, GOLIM4, UST, MYL4, MAST2, LIN28A

Decreased expression (39):
PXMP2, SQSTM1, GNAI1, RASAL1, RPL17, RPS5, PSCA, BTK, EVI5, MAT2A, CNOT6, NUSAP1, PCCA, PPFIA2, RUFY1, PBLD, MRPS16, MCTP1, TRPA1, RPL7, ZNF467, CD40, SIRT7, VTCN1, CLPX,
FAM171A1, ZNF354A, ANXA11, CCR3, HJURP, RPL18, TOMM70, FOXG1, AFF4, ANXA10, DUSP3, ARPP19, CYTH2, MEIS2
